Gene set: Fenofibrate_NCI-H2122
Species: Homo sapiens
Database: Harmonizome dataset Tahoe Therapeutics Tahoe 100M Perturbation Atlas
Description: Fenofibrate perturbation in NCI-H2122 cell line (Tahoe Therapeutics)
Set type: drug perturbation
Association: gene-drug perturbation associations by differential expression of gene following drug perturbation
Measurement: gene expression by RNA-seq

Increased expression (100):
PDE4D, NDRG1, ATP2C2, KRT17, ERO1A, PLOD2, EZR, VEGFA, HSPA5, AGAP1, FMN1, SLC6A14, ELL2, AKAP12, PITPNC1, GBE1, S100A9, ZBTB20, FTH1, SPTBN1, LDHA, ENO1, FNDC3B, HSP90AB1, DCBLD2,
WAC, PRKCSH, ESYT2, UBC, BACE2, RERE, SLTM, MT2A, HNRNPU, CSNK1A1, SLC2A1, ACTN4, CNKSR3, ARPC2, PTPRN2, DSCAM, ATP1B1, MCL1, PTMA, PTPN12, RICTOR, PTK2, KDM3A, FN1, H3-3B,
CD2AP, CTNNB1, DNAJC5, EXOC6B, SKAP1, ANKRD17, LRRFIP1, FRMD4A, CD55, TANC2, RBM39, NKD1, SOS1, ARID4B, LRBA, CTNND1, ATP11A, TIPARP, KDM4C, RORA, TM4SF1, RPS3, PICALM, ITGA6, ATRX,
MACF1, FTL, CUX1, TAF15, ZMYND8, HNRNPH1, BIRC6, ANKRD28, PTPN14, AUH, IGF2BP2, SLC5A3, ARHGAP35, P4HA1, ARHGAP32, FHIT, ERC2, KANSL1, SAMD4A, LIMCH1, HNRNPA2B1, AFF4, S100A8, TPM3, BZW1

Decreased expression (100):
VIM, NCOA3, SERPINE1, MYO1E, KTN1, ANXA1, IFIT2, ARHGAP5, KMT2C, RPLP0, MORF4L2, SSBP2, EGFR, MAGI2, PIBF1, COPA, CDC73, USP9X, BTG1, ACBD3, CYP1B1, ANXA2, KPNB1, NFKB1, HMGA1,
NPTN, OXR1, PDIA3, ELF2, PAFAH1B1, SERPINA1, SQSTM1, RCOR1, PDE10A, LRRFIP2, TBC1D8, PHF21A, AP3B1, GAPDH, TBL1XR1, RPL23, SRPK2, TXNIP, CD44, MAPK8, RPL35A, THOC2, LGALS3, CMIP, XPO1,
LPP, FHIP1A, GPC6, IGF2, UBE2G1, ATP11B, RAB11FIP1, UBA6, MAP3K2, CALR, TRA2A, SP100, IGF1R, HSP90AA1, RABGEF1, MYO6, MED13, PSME4, POTEF, SLC7A2, SETD2, VCL, RAB1A, ANO6, HSPD1,
LAMC2, RPL11, ARF4, YAP1, TMOD3, KDM5B, SEPTIN2, EPS8, KDM7A, KDM6A, HERC4, ZC3HAV1, HLA-B, HILPDA, FOXP1, MED13L, CHD1, ZFAND6, YME1L1, CALU, PLEKHA1, TNPO1, MATR3, S100A10, RUNX1
